# Voriconazole_NCI-H2122

Organism: Homo sapiens
Source: Harmonizome dataset Tahoe Therapeutics Tahoe 100M Perturbation Atlas
Set type: drug perturbation
Association: gene-drug perturbation associations by differential expression of gene following drug perturbation
Measurement: gene expression by RNA-seq

Voriconazole perturbation in NCI-H2122 cell line (Tahoe Therapeutics)

Increased expression (100):
MGAT5, NAMPT, NKD1, AKAP13, ZNF292, CTNNB1, TBL1XR1, CKAP5, ROBO2, OGA, HIF1A, CDC73, FOXO1, CUL3, PPP3CA, ZC3HAV1, RAB8B, CCNI, PDIA3, DSCAM, PDS5A, MYO5B, PAFAH1B1, ANKRD12, DDX39B,
ECT2, SMYD3, EIF3H, SRRM2, PCBP3, SLC25A36, FTO, MLLT10, MINDY2, EPS15, FXR1, CNOT2, KDM6A, IGF2R, TEAD1, PKN2, ATP1B1, TXNRD1, QKI, PEAK1, NAP1L1, ARID4B, RORA, YWHAE, FMNL2,
FNBP1L, EPS8, ELL2, ELOVL5, SPTBN1, FAM204A, SKAP2, TOP1, SENP6, LMAN1, PKM, RAD21, SET, NRIP1, MAST4, HSPH1, PDLIM5, SLC35F5, MAP4K5, IQGAP1, ROCK2, ITGB1, GLS2, RPL11, PDE8A,
PIAS1, APP, PLOD2, CCNL1, PPP3R1, SPRED2, ACSL3, GLG1, DMXL1, PNISR, MATR3, TRA2A, SEPTIN10, PGK1, ZSWIM6, LRBA, SGIP1, MED13L, TPM3, PTBP2, FGD4, NALF1, NBAS, TSC22D2, TNPO1

Decreased expression (100):
GAPDH, TMSB10, HSP90B1, AKAP12, MUC16, STAT6, KRT17, IGFBP3, RPS25, TPT1, DLG1, RPS24, RPL26, PITPNC1, S100A9, RAB7A, RPLP0, SERPINE1, RPL37A, HLA-A, PDE4D, RPL15, KATNBL1, LAMB3, MYO1E,
S100A6, ITGA2, RPS12, TPM4, CAPN2, SLC2A3, MT2A, RPL28, BPTF, INPP4B, ENO1, EIF1, RPL12, RPS6, ACTG1, SVIL, EXT1, SIPA1L3, ERO1A, CD44, ANXA1, EIF3A, RPS27A, MACF1, PABPC1,
UGCG, BCAR3, UBC, OSMR, RPL35A, HLA-B, SLC38A1, ZCCHC7, GPRC5A, SMURF1, CD55, TAX1BP1, CEACAM5, TMOD3, RPS16, ANXA2, ANKHD1, P4HB, RPL31, PDE10A, FAM13A, GBE1, RSF1, SEPTIN9, SEMA3C,
RPS20, LRRFIP1, FTH1, POTEF, CSNK1A1, TJP1, RPS19, PRKCA, BACE2, FTL, PTMA, CCND1, SRPK2, RPS8, MBD5, AGAP1, DSTN, RAB6A, TM4SF1, KLF7, N4BP2L2, TES, RBM39, JMJD1C, CEMIP
